Organism: Homo sapiens
Source: Harmonizome dataset LINCS L1000 CMAP Signatures of Differentially Expressed Genes for Small Molecules
Set type: small molecule perturbation
Association: gene-small molecule associations by differential expression of gene following small molecule perturbation
Measurement: gene expression by L1000 assay

Increased expression (27):
1060P11.3 AKR1C3 APOD AQP1 CAV1 CD93 CEP15 CLIC3 CRABP2 DSP EIF1AY EMP1 FABP4 GNG11 H3-3B HMOX1 INHBA KRT5 KRT6B MYC NDRG2 NT5E OPN3 S100A7 S100A8
S100A9 XYLT1

Decreased expression (7):
- YME1L1 (YME1 like 1 ATPase)
- PPIF (peptidylprolyl isomerase F)
- PPM1H (protein phosphatase, Mg2+/Mn2+ dependent 1H)
- TSPAN8 (tetraspanin 8)
- BEX3 (brain expressed X-linked 3)
- SEMA3C (semaphorin 3C)
- CCNH (cyclin H)

Set: BRD-A23770159_Rapamycin_HA1E_6.0_h_11.1_um
